# Praziquantel-1200 mg/kg in CMC-Rat-Liver-1d

Organism: Rattus norvegicus
Source: Enrichr library DrugMatrix
Set type: genes differentially expressed in rat or human cells and tissues after a compound
Resource: https://ntp.niehs.nih.gov/drugmatrix/

Up-regulated or higher (309):
Abcb6, Abcc2, Acaa1b, Acaa2, Acox1, Acsm2, Acy1, Adi1, Auh, Ak3, Akr1a1, Akr1c14, Akr1d1, Akr7a3, Alas1, Anp32e, Aox1, Ap2m1, Apoa1, Apoe, Arpin, Tat, Atp5f1d, Atp5mc2, Atp5pb,
Atp5po, Atp6ap2, Bag3, Bcap31, Bkgd, Bnip3l, Bola1, Bola3, Bsg, Btf3, C17h6orf62-ps1, C1qbp, C5h1orf210, Cacybp, Calm2, Canx, Cavin3, Cbs, Ccdc47, Ccna2, Cd63, Cdc42, Cdk1, Ces1c, CES5,
Cfl1, Cidea, Cisd1, Cldn3, Clu, Cox19, Cox5a, Creg1, Ctsc, Ctsd, Cyb5a, Cycs, Cyp1a1, Cyp1a2, Cyp2c6, Cyp2e1, Cyp3a18, Cyp3a23-3a1, Cyp3a9, Dars1, Dctpp1, Dcxr, Ddc, Dek, Dhrs3,
Dlat, Dnajc15, Dnajc9, Dohh, Dstn, Dusp11, Dynll2, Eef2, Eif2s1, Eif2s2, Eif2s3, Eif3g, Eif4ebp1, Emc3, Enpp2, Ephx1, Esd, Etf1, Exosc4, Fabp2, Fam3a, Fkbp1a, Fth1, Gadd45a, Gars1,
Gclc, Gclm, Gda, Gdi2, Gfm1, Gpat4, Gpx2, Grpel1, Gsr, Gsta2, Gstm1, Gsta3, Gstp1, Gstt3, Gys2, Haao, Herpud1, Hikeshi, Hmgb2, Hmgcr, Hmgn1, Hmgn3, Hmox1, Hnrnpa1, Hp, Hpn,
Hprt1, Hrg, Hsd17b2, Hsd3b7, Hspa8, Hspb8, Hspe1, Immt, Inmt, Insig2, Ipo4, Irak1, Jade1, Kifc1, Lactb2, Lamtor1, Lgals8, Lig1, LOC685548, Lrpprc, Macroh2a1, Mal2, Manba, Marchf6, Mbd3,
Mbl1, Mdh2, Mif, Mrfap1, Mrpl17, Mrpl28, Mrps12, Mrps18b, Mrps24, Mrps7, Mst1, Ncln, Ndufb10, Nedd8, Nherf1, Ninj1, Nit1, Nploc4, Npm1, Nqo1, Nubp1, Oas1k, Orm1, Osbpl9, Osgin1,
P4hb, Pabir1, Pcbp1, Pck1, Pdia3, Pef1, Pgam1, Pgk1, Pgrmc1, Plpp2, Pnpla2, Pole4, Ppa1, Ppp1cc, Ppp2r1b, Prc1, Prdx1, Prdx2, Prps1, Psat1, Psma1, Psma2, Psma4, Psma5, Psma6,
Psmb2, Psmb3, Psmb7, Psmc1, Psmc2, Psmc4, Psmc5, Psmd11, Psmd13, Psmd2, Psmd3, Psmd4, Psmd5, Psmd6, Psmd9, Psme1, Psme4, Ptgr1, Rab11a, Rab5if, Rack1, Rad23b, Ran, Rbpms2, Reep6,
Rex1bd, Rexo2, RGD1561181, RGD1563521, RGD1564906, Rheb, Rnf10, Rnf139, Rnf5, Rpl10a, Rpl12, Rps10, Rps15, Rps19, Rps20, Rps8, Rrm1, Sar1b, Sc5d, Sccpdh, Sdf2l1, Selenbp1, Serpina10, Shmt2, Slc22a1,
Slc22a18, Slc25a10, Slc25a3, Slc27a2, Slc35e3, Slc39a4, Slc3a2, Slc48a1, Slco1a1, Snrnp25, Snrpel1, Snw1, Snx3, Sod1, Sod2, Spc24, Srm, Srsf5, Srxn1, Stbd1, Stip1, Stmn1, Stmp1, Sult1b1, Sult2a1,
Swi5, Tarbp2, Tcp1, Timm13, Timm23, Timm8a1, Tmed2, Tmed9, Tmem14c, Tmem205, Tmem41a, Tmem97, Trappc1, Tuba1b, Tubb4b, Tubb5, Txn1, Ube2b, Ubqln1, Ugdh, UGT1A6, Ugt2b15, Urah, Usp14, Usp5,
Vdac2, Vdac3, Vps29, Wbp2, Wdr18, Wdr45, Ywhah, Zwint

Down-regulated or lower (291):
Ehhadh, Cpq, Crot, Pts, Sdc2, Serping1, Fads2, Lrp1, Ankrd13c, Hmga2, Rnaset2, Prodh1, C1qa, Isca2, Acss2, Dpys, Slc10a1, Nnt, Atp1b1, Plpp3, Fabp1, Manf, Kynu, Tnfrsf9, C13h1orf115,
Pon1, Tmem134, Echdc2, Slc25a25, Atp5f1a, Lamtor2, Dnase1l3, Rps17, Mgst1, Slc37a4, Pecr, C3, Abhd2, Acadm, Selenof, Gnmt, Mcee, Pah, Mat1a, Adora3, Slco2b1, Apoc1, Serpind1, Nptxr, Vegfa,
Prodh2, Maob, Fmo1, Rarres2, Serpina3n, Mrps5, Adh1c, Sult1a1, Mogs, Amfr, Asic3, Rpl23, Pdia5, Rpl32, Sert1, Pemt, Serpina3m, Perp, Cd74, C4bpb, Macrod1, Cdo1, Ang, Rpl6, Mgat3,
Cpb2, Acly, Cyp7a1, Chmp5, Fgb, Carhsp1, Glod5, Adhfe1, Ephx2, Chst10, Txnip, Hao2, Arhgef19, Uqcrh, Prdx4, Aadac, Gbe1, Tspan12, Zfp36l1, Cyp2c11, Os9, Rbp1, Pnrc1, Rpl39, Naxd,
Tbca, Pnp, Aadat, Nt5e, Nit2, Tmed7, Depp1, Oaf, Dio1, Atp5mc3, Itih3, Cp, Son, Atp5f1c, Fasn, Cxxc5, Tpt1, Pfkfb1, Rcl1, St3gal6, Hspa5, Plbd2, Fahd2a, Popdc2, Eef1b2,
Gjb1, Rnase4, Nudt4, Dgat2, LOC679725, Cdc50a, Naxe, Fmo5, Stac3, Ibsp, Pxmp2, Tm4sf4, Apoa2, C4bpa, Upb1, Glul, Cfi, LOC120101643, Phb2, Fetub, Mtarc1, Rab29, Pklr, Pccb, Comt,
Nme1, C1s, G6pc1, Serpina11, Ndufb8, Yipf1, Etfb, Amacr, Mpc1, Nr1h4, RGD1309362, Apoa5, Notch2, Tram1, Cmbl, Clpx, Alcam, Pmvk, Ldha, Kank1, Dhtkd1, Puf60, Lypla1, Nrbp2, Baat,
Vtn, Reln, Prph, C9, F10, Tacr1, Sub1, Papss2, Dpyd, Pgap6, Acat1, Tsku, Itih4, Nfib, Fcna, Lyplal1, G3bp2, Cd302, Mxd4, Abca8a, Lipc, Smagp, Tgoln2, Ivd, Tm9sf2,
Pigr, Hsd17b10, Rida, Cyp2a2, Serp1, Ctsf, Nlgn2, Ccl6, Ldhal1, Gne, Csrp1, Selenop, Park7, Abcc6, Gck, Cyp2c22, Ppp1r3c, Cxcl12, Pkdcc, Tmem176a, Larp4b, Gckr, Slc19a2, Sdhb, Sult1e1,
Ndufa3, Kmo, Gls2, C2, Alb, Hadh, Serpina3c, Bckdhb, Spp2, Plg, Zfand6, Stat2, Adtrp, Kcna2, Apcs, Khk, Cyp4f6, Srd5a1, Map2k5, SULT1C1, Cth, Vkorc1, Tyrobp, Vps51, Icam1,
Rmnd5a, Asgr2, Ccdc126, Ca3, Sparc, As3mt, Fabp7, Avpr1a, Lcat, Rpl10, Stt3b, Mgat4b, Scp2, Wbp1l, Npc2, Cela1, Slc22a7, Aldh6a1, Tmem150a, Tmem256, Fbxo9, RGD1565157, Nrep, Acp2, Inhbe,
Otc, Acox2, Acsl4, Tsc22d1, Egfr, Ahcy, Cyp51, Abat, Hacl1, RT1-Da, Atp5mf, Rpsa, HSD3B, Lman1, Gc, Cox7b
